Set: CPC006 OV7 6H-bi 2536-10.0
Species: Homo sapiens
Database: Enrichr library LINCS L1000 Chem Pert
Set type: genes differentially expressed after treatment with a drug or compound
Resource: https://clue.io/

Up-regulated or higher (116):
- AAK1 (AP2 associated kinase 1)
- ABCE1 (ATP binding cassette subfamily E member 1)
- ADAMTS7 (ADAM metallopeptidase with thrombospondin type 1 motif 7)
- ADRA1A (adrenoceptor alpha 1A)
- AFF1 (ALF transcription elongation factor 1)
- AKAP8L (A-kinase anchoring protein 8 like)
- AKAP9 (A-kinase anchoring protein 9)
- ALOX5AP (arachidonate 5-lipoxygenase activating protein)
- ANXA11 (annexin A11)
- ANXA2 (annexin A2)
- AP1S1 (adaptor related protein complex 1 subunit sigma 1)
- AP1S2 (adaptor related protein complex 1 subunit sigma 2)
- APEH (acylaminoacyl-peptide hydrolase)
- API5 (apoptosis inhibitor 5)
- APMAP (adipocyte plasma membrane associated protein)
- APOE (apolipoprotein E)
- APPBP2 (amyloid beta precursor protein binding protein 2)
- AQP4 (aquaporin 4)
- ARHGAP28 (Rho GTPase activating protein 28)
- ARHGAP33 (Rho GTPase activating protein 33)
- ARHGAP35 (Rho GTPase activating protein 35)
- ATN1 (atrophin 1)
- ATP2B2 (ATPase plasma membrane Ca2+ transporting 2)
- ATP9B (ATPase phospholipid transporting 9B)
- B3GALT4 (beta-1,3-galactosyltransferase 4)
- BAP1 (BRCA1 associated deubiquitinase 1)
- BATF (basic leucine zipper ATF-like transcription factor)
- BAX (BCL2 associated X, apoptosis regulator)
- BRCA2 (BRCA2 DNA repair associated)
- BZW1 (basic leucine zipper and W2 domains 1)
- C11orf71 (chromosome 11 open reading frame 71)
- CA12 (carbonic anhydrase 12)
- CACNA1D (calcium voltage-gated channel subunit alpha1 D)
- CALCRL (calcitonin receptor like receptor)
- CALD1 (caldesmon 1)
- CALU (calumenin)
- CASC3 (CASC3 exon junction complex subunit)
- CAV1 (caveolin 1)
- CCDC91 (coiled-coil domain containing 91)
- CCND2 (cyclin D2)
- CD24 (CD24 molecule)
- CD4 (CD4 molecule)
- CD6 (CD6 molecule)
- CDC14A (cell division cycle 14A)
- CDC14B (cell division cycle 14B)
- CDS2 (CDP-diacylglycerol synthase 2)
- CEP104 (centrosomal protein 104)
- CHRDL1 (chordin like 1)
- CPNE6 (copine 6)
- CPOX (coproporphyrinogen oxidase)
- CTRB2 (chymotrypsinogen B2)
- DAP (death associated protein)
- DBH (dopamine beta-hydroxylase)
- DICER1 (dicer 1, ribonuclease III)
- DNAAF2 (dynein axonemal assembly factor 2)
- DNAJC6 (DnaJ heat shock protein family (Hsp40) member C6)
- DR1 (down-regulator of transcription 1)
- DSN1 (DSN1 component of MIS12 kinetochore complex)
- DTL (denticleless E3 ubiquitin protein ligase adapter)
- DTNA (dystrobrevin alpha)
- EFCAB11 (EF-hand calcium binding domain 11)
- EI24 (EI24 autophagy associated transmembrane protein)
- EIF1AX (eukaryotic translation initiation factor 1A X-linked)
- EIF2B3 (eukaryotic translation initiation factor 2B subunit gamma)
- ELF5 (E74 like ETS transcription factor 5)
- EN1 (engrailed homeobox 1)
- EPAS1 (endothelial PAS domain protein 1)
- FAM234B (family with sequence similarity 234 member B)
- FOSL2 (FOS like 2, AP-1 transcription factor subunit)
- GNB5 (G protein subunit beta 5)
- GNRHR (gonadotropin releasing hormone receptor)
- GPR31 (G protein-coupled receptor 31)
- GRID2 (glutamate ionotropic receptor delta type subunit 2)
- GYG2 (glycogenin 2)
- H2BC4 (H2B clustered histone 4)
- HAVCR1 (hepatitis A virus cellular receptor 1)
- HLA-DRA (major histocompatibility complex, class II, DR alpha)
- HOMER3 (homer scaffold protein 3)
- IDE (insulin degrading enzyme)
- IL13RA1 (interleukin 13 receptor subunit alpha 1)
- KAT7 (lysine acetyltransferase 7)
- KCNJ12 (potassium inwardly rectifying channel subfamily J member 12)
- KCNMA1 (potassium calcium-activated channel subfamily M alpha 1)
- KERA (keratocan)
- KHDRBS3 (KH RNA binding domain containing, signal transduction associated 3)
- LSM14A (LSM14A mRNA processing body assembly factor)
- MAU2 (MAU2 sister chromatid cohesion factor)
- MSX1 (msh homeobox 1)
- NABP1 (nucleic acid binding protein 1)
- NOTCH1 (notch receptor 1)
- NPHS1 (NPHS1 adhesion molecule, nephrin)
- NPHS2 (NPHS2 stomatin family member, podocin)
- NR0B1 (nuclear receptor subfamily 0 group B member 1)
- NREP (neuronal regeneration related protein)
- NRF1 (nuclear respiratory factor 1)
- NRTN (neurturin)
- OGFRL1 (opioid growth factor receptor like 1)
- OSM (oncostatin M)
- P4HA2 (prolyl 4-hydroxylase subunit alpha 2)
- P4HTM (prolyl 4-hydroxylase, transmembrane)
- PREPL (prolyl endopeptidase like)
- PRY (PTPN13 like Y-linked)
- PTGDR (prostaglandin D2 receptor)
- PTPRO (protein tyrosine phosphatase receptor type O)
- RAI14 (retinoic acid induced 14)
- RPS6 (ribosomal protein S6)
- SKP1 (S-phase kinase associated protein 1)
- SLC16A2 (solute carrier family 16 member 2)
- SMC3 (structural maintenance of chromosomes 3)
- TALDO1 (transaldolase 1)
- TANC2 (tetratricopeptide repeat, ankyrin repeat and coiled-coil containing 2)
- TCP10L3 (t-complex 10 like 3 (pseudogene))
- TESK1 (testis associated actin remodelling kinase 1)
- UBQLN2 (ubiquilin 2)
- UCP3 (uncoupling protein 3)
- ZNF329 (zinc finger protein 329)

Down-regulated or lower (57):
- ACTL7A (actin like 7A)
- ACTR2 (actin related protein 2)
- ADAM28 (ADAM metallopeptidase domain 28)
- ADM (adrenomedullin)
- AIMP2 (aminoacyl tRNA synthetase complex interacting multifunctional protein 2)
- AKAP9 (A-kinase anchoring protein 9)
- AKR1A1 (aldo-keto reductase family 1 member A1)
- ALX3 (ALX homeobox 3)
- AP1M2 (adaptor related protein complex 1 subunit mu 2)
- APOC4 (apolipoprotein C4)
- ARHGAP28 (Rho GTPase activating protein 28)
- ARNT2 (aryl hydrocarbon receptor nuclear translocator 2)
- ASGR2 (asialoglycoprotein receptor 2)
- ASMT (acetylserotonin O-methyltransferase)
- ASXL2 (ASXL transcriptional regulator 2)
- ATOX1 (antioxidant 1 copper chaperone)
- B3GALT1 (beta-1,3-galactosyltransferase 1)
- BAHCC1 (BAH domain and coiled-coil containing 1)
- BLK (BLK proto-oncogene, Src family tyrosine kinase)
- BMAL1 (basic helix-loop-helix ARNT like 1)
- BOP1 (BOP1 ribosomal biogenesis factor)
- CAPZB (capping actin protein of muscle Z-line subunit beta)
- CASP3 (caspase 3)
- CFAP68 (cilia and flagella associated protein 68)
- CISD1 (CDGSH iron sulfur domain 1)
- CMAS (cytidine monophosphate N-acetylneuraminic acid synthetase)
- CUL4B (cullin 4B)
- CYP51A1 (cytochrome P450 family 51 subfamily A member 1)
- DHRS2 (dehydrogenase/reductase 2)
- DICER1 (dicer 1, ribonuclease III)
- DMAC2L (distal membrane arm assembly component 2 like)
- FAM149B1 (family with sequence similarity 149 member B1)
- FASTKD2 (FASTK mitochondrial RNA regulator 2)
- FGA (fibrinogen alpha chain)
- FOXD2 (forkhead box D2)
- FTSJ1 (FtsJ RNA 2'-O-methyltransferase 1)
- GATA3 (GATA binding protein 3)
- GTF3A (general transcription factor IIIA)
- HDGFL3 (HDGF like 3)
- ILF3 (interleukin enhancer binding factor 3)
- ITGB4 (integrin subunit beta 4)
- JMJD6 (jumonji domain containing 6, arginine demethylase and lysine hydroxylase)
- MAPKAPK2 (MAPK activated protein kinase 2)
- NR3C1 (nuclear receptor subfamily 3 group C member 1)
- PICALM (phosphatidylinositol binding clathrin assembly protein)
- PLEKHH3 (pleckstrin homology, MyTH4 and FERM domain containing H3)
- PRAF2 (PRA1 domain family member 2)
- PRR15L (proline rich 15 like)
- PWP1 (PWP1 homolog, endonuclein)
- RECK (reversion inducing cysteine rich protein with kazal motifs)
- RUVBL1 (RuvB like AAA ATPase 1)
- TNFRSF21 (TNF receptor superfamily member 21)
- TOP2A (DNA topoisomerase II alpha)
- UBE3C (ubiquitin protein ligase E3C)
- XBP1 (X-box binding protein 1)
- ZNF821 (zinc finger protein 821)
- ZNF83 (zinc finger protein 83)
